Organism: Homo sapiens
Source: Enrichr library RNAseq Automatic GEO Signatures Human
Set type: genes differentially expressed between conditions of a GEO RNA-seq study

Up-regulated or higher (249):
ABTB3 AC009133.22 AC096949.1 ACBD3 ACER3 ADAMTS20 ADD3 AL513122.2 ANGPTL4 ANO10 AP5M1 ARF4 ARHGAP10 ARHGAP19 ARHGAP24 ARHGAP42 ARK2N ARL1 ARL4A ARL4C ATAD1 ATP8A1 AURKA BASP1 BCL2L2-PABPN1
BCO1 BMP4 BNIP3 BST2 BTBD3 C15orf61 C6orf132 C8orf33 CA8 CACHD1 CALU CAVIN3 CCBE1 CCDC174 CCDC33 CCDC85C CCNG1 CD63 CDC42SE2 CDH2 CDR2 CELSR1 CEMIP2 CERS4 CHI3L1
CHMP2A CITED2 CLU CMTM5 CNOT4 COL18A1 CRYBA4 CSNK1A1 CTNND2 CYP4A22 DESI2 DIABLO DIRAS3 DOCK8 EGLN3 EHBP1 EIF1B ELP4 EMC7 ENPP2 ENTREP1 EOLA2 EPB41L5 EPHA7 ERRFI1
ETV3 EXOC5 FAM3C FAT4 FGF12 FGFR2 FHL1 FOXB1 FOXJ1 FOXN3 FRAT1 FRAT2 FRMD4B FRMD5 GALNT10 GALNT17 GBE1 GCNT1 GJA1 GLB1 GLI3 GLOD4 GLUD2 GNAI1 GNG12
GPRC5B GRIN2B GUCA1A HAUS4 HEY1 HIBADH HTATIP2 HTR1D IBTK INTS2 IRF2BP2 IRX1 IRX3 KBTBD8 KIAA1217 KIF20A KLHL4 KRAS LARP4 LGI1 LHX5 LIM2 LMX1A LRIG3 LRRN1
MAOB ME1 MEGF10 MMGT1 MTM1 MTRNR2L10 MTUS1 MYCL MYL12B MYL9 N4BP3 NARS2 NAV2 NAV3 NCK1 NEBL NKX6-1 NRIP3 NRXN3 NTAN1 NTN1 NUFIP2 OST4 OTX1 PAPSS1
PCCA PCDH11X PFDN4 PFKM PHACTR2 PIK3CB PIP4K2A PIP5K1A PLCB1 PLPP3 POLDIP3 PPP1R1A PPP2CB PREP PRKCB PRSS35 PRUNE2 PTBP3 RAB10 RAB32 RALB RASSF8 RBMS1 RBPJ RFK
RIC8B RNF182 RP9 RSPO2 S100A16 S1PR5 SALL3 SAMD5 SASH1 SBNO1 SCG5 SEC61A2 SERINC5 SERPINA5 SERTAD3 SLC1A3 SMAD6 SMAGP SNHG32 SOBP SOX13 SPAG9 SPATS2L SPON1 SS18L2
STOX1 STT3B SWI5 SYT2 TANC1 TENT5A TGFBR2 TGFBR3 THSD4 TIE1 TIMP1 TMCC2 TMCO1 TMEM128 TMEM132C TMEM254 TMEM39A TMEM74 TMEM88 TNFAIP3 TOMM7 TPBG TPST2 TRAM1 TRIB1
TSPAN4 TSPAN5 TUBB2A TXNDC5 UBE3D VASP VAT1L VSTM2A WASF3 WDR72 WLS WNT8B XBP1 XPNPEP1 YIF1B YOD1 ZFHX4 ZFP36L2 ZFR ZFR2 ZNF217 ZNF24 ZNF503 ZNRF2

Down-regulated or lower (250):
ABCC1, ABCG1, ADAM22, ADGRG1, AFF3, AGPAT4, ANKRD13B, ANKS1B, ASTN2, ATL1, ATP6V1B1, B3GALT1, B3GAT1, B4GALNT1, BAZ2B, BRCA2, BRSK2, BTN3A2, C10orf95, C3orf70, CABLES1, CADM1, CALN1, CAMK1D, CDH4,
CDH5, CDHR2, CEBPZOS, CELP, CEP152, CHD9, CHST6, CICP14, CLSTN3, COL5A1, COLGALT2, CORO2B, CPAMD8, CRABP2, CTNNBIP1, CXXC4, CYP1A2, CYP1B1, CYP27C1, DCAF6, DCX, DGCR2, DGKI, DLEC1, DLK1,
DLX3, DOCK4, DPY19L2, DPY19L2P1, DPYSL4, DYNLL2, DYRK1B, E2F2, EDARADD, EDNRA, EFCAB12, EHD1, ELK3, ENOX1, ENPP5, ERBB3, EVC, EYA4, FAM111A, FAM222A, FAM78A, FBXO25, FGF8, FGF9, FOXP1,
FREM2, FRMD8, FXYD6, FZD8, GABRA3, GAREM1, GAREM2, GBA1LP, GLB1L2, GLP1R, GLYATL1P2, GNAS, GNG4, GRIK3, GRK5, GRP, GTF2IP13, GVINP1, HAS2, HAUS5, HCN3, HERC2, HERC2P9, HNMT, IGFBP3,
IGSF9B, IL17RC, IMPDH1, INKA2, INTS6L, IRF2, IRS2, ITGB5, ITPR3, KCNC1, KCNK2, KIAA0319, KIF21B, KITLG, KLF12, LHX2, LIMD2, LPAR4, MAPK4, MARCHF4, MARK1, MBP, MBTPS1, MGAT5B, MLXIP,
MME, MMP17, MMP2, MPPED2, MVB12B, MXD4, MYC, MYH2, NACAD, NBEAL2, NBPF20, NBPF9, NDRG4, NEGR1, NETO1, NFAT5, NGFR, NKAPP1, NLGN3, NPHP3-ACAD11, NRIP1, NSG1, NYNRIN, PAK5, PALM2AKAP2,
PCDHB5, PCDHB6, PCDHGB7, PCSK1N, PDGFD, PEAK1, PFN1P2, PGM2L1, PHETA1, PIK3R3, PLEC, PLEKHA7, PLEKHB1, PLEKHG3, PLEKHM3, PLPPR1, PPP2R2B, PRKD1, PROM1, PRSS23, PTPRN2, PTPRT, RADX, RBM41, RGS12,
RGS8, RIMBP3B, RMC1, RP11-175P13.3, RP11-34P13.15, RP11-392E22.9, RP11-453N18.1, RP11-50E11.2, RP3-403A15.5, RP4-583P15.15, RPAP2, RTL1, RTL5, RXRA, SALL2, SCN1A, SCRG1, SEMA5A, SEMA6C, SEPTIN6, SERTAD4, SERTM2, SGIP1, SH3PXD2A, SH3YL1,
SHISAL2B, SIX3, SLC25A1, SLC25A23, SLC34A3, SLC37A1, SLC4A8, SLC68A1, SLC7A11, SLC8A1, SMOC1, SNX18P7, SNX22, SOX5, SPATA13, SPR, SPRY1, SPRY2, SPRY4, SPTSSB, SSH1, ST8SIA3, STMN3, SZT2, TDRD6,
TES, TESK1, TFDP2, TGIF2, TICRR, TLCD3B, TMEM151B, TMEM178B, TNFRSF9, TRERF1, TSPAN14, TTC39C, TUBA1A, TUBB3, UBXN11, USP44, VWCE, XYLB, YPEL4, ZC3HAV1, ZNF37BP, ZNF439, ZNF736, ZNF781, ZSWIM5

Gene set: Sox21 Ensures Rostral Forebrain GSE110504 1
Study: GSE110504
